Organism: Homo sapiens
Source: Enrichr library FANTOM6 lncRNA KD DEGs
Set type: genes differentially expressed after knockdown, knockout, mutation or overexpression of the named gene
Resource: https://fantom.gsc.riken.jp/6/

Up-regulated or higher (651):
EVI2B, ORC4, ZDBF2, OXSR1, MED17, CALCOCO1, LINC01291, TSBP1-AS1, PTGR1, STOM, CDA, EIF4A3, MGST2, LETM2, CHMP1B, CRYAB, DDIT3, MOAP1, TSPAN10, HSPB2, COG2, BMF, MOSPD1, STX6, NEDD4L,
NOP53, ZFYVE1, DUSP6, NR1D1, PHLDA3, CXCL5, HDAC9, EIF4EBP3, NAMPT, LOC124905013, ZNF622, ACP5, TRIM22, BIRC3, SLFN12, SDCBP2, SMIM43, CPT2, S100A2, STAP2, MAP1LC3B, BIN1, FGD4, NFKBIE, PSG8,
DOK4, PARD6G-AS1, SERPINB10, HSD17B2, SNRK, KEAP1, LINC02104, SSTR1, PQBP1, KRT81, LOC105374811, GMFG, ARL8A, TFPI2, LOC105371730, TNFAIP3, SNX2, WBP2, C8orf34, PTPRR, SUSD6, LOC101927727, LINC01204, LAPTM5, IFI6,
OTUD1, CLDN22, CDC37L1, RSPO3, SLC6A6, MYEOV, KRT7, DYRK3, IFITM1, FKBP4, TNFSF18, EAF1, YPEL5, FZD8, SLC15A3, RAB9A, PI4K2A, AMOTL2, KDSR, CASP1, LINC01273, CD22, GRIK1-AS2, HLA-E, MMP1,
PLAAT3, HBP1, PLSCR4, RPL8P5, PSG6, TUBA4A, ATP6V1G1, SPHK1, CARD16, RRAGC, S100A3, RBM47, BAG1, RSL24D1, IRF9, ZNF225, SPRY2, C2CD2L, AEN, SERPINB8, GPRASP3, RAC2, ZBED5-AS1, MAFB, CTSK,
ABHD4, PGPEP1, PLCXD2, TSC22D1, DEPDC7, PLEK2, A4GALT, HSPB2-C11orf52, ACSL5, ANKRD1, TNFAIP2, ZC3H10, FTL, KRT18, GPRC5A, RNF113A, ECE2, UTP3, RHEBL1, IL13RA2, FASTKD5, LINC02762, XPC, MIR3189, RTP4,
GADD45A, LRATD2, PSG1, CCDC28A, GPSM3, RRAGD, PLEKHN1, LY96, HSD17B14, TXNRD1, THSD1, ARHGEF5, SYCE1L, TRIM16L, STXBP5-AS1, INO80C, IER3, EPHA2, C15orf40, UBE2D1, LOC105378305, ATP6V0E1, ISG15, UBXN8, MED6,
SPRING1, KIAA0040, TGM2, LASTR, PHTF2, RIT1, PHLDA1, TBKBP1, PACC1, SMCR8, AKIRIN1, KDM6B, HSBP1L1, BBC3, TUSC2, IFIT3, SPIN2A, CDCP1, MRM3, PSG9, LINC01812, IRAK2, IFI27, PIRAT1, RAB27B,
RPS27L, XDH, ATP10D, SECISBP2L, MSX1, LZTS3, LINC03014, SCN5A, KLHL21, SINHCAF, RILP, GAPLINC, LINC00886, CCPG1, GLCCI1, EIF3G, NSUN5, OAS2, MT1E, GDF15, ATG2A, TGFB2, OSER1, TXNDC9, SACK1H,
LOC124903002, ZNF394, CITED4, ICAM1, GGT5, SUPV3L1, MRPL2, TRIB3, MCAM, RRAD, CCDC174, TRAPPC2L, TMEM60, NQO1, SERPINB7, ASB6, KIFC3, NANOS3, IFIT1, DOCK9, CCNJL, DEF8, CSF3, LGALS3BP, P2RX5-TAX1BP3,
HMGA2-AS1, YBX3, NFKB2, SLC49A4, LRRC2, TRMT10C, CDIP1, INMT, PPTC7, RPS6KA1, PNP, TIGAR, MAPRE2, AAR2, C18ORF21, CTNS, ZNF844, TBC1D9, KLHL28, ABHD5, SIK1, SERPINB2, LINC00707, ZNF282, RIN2,
RSL1D1, DUSP5, RRM2B, LIMD2, LAMC2, LINC02709, BTBD1, DNTTIP2, MAP3K8, SLC25A34-AS1, PSEN1, PSG5, DDX56, PPARGC1A, SP140, ZER1, NR4A1, TFAM, ZNF620, MPZ, LURAP1L-AS1, LINC01119, ZNF277, TNFRSF10B, ANKRD29,
SLC66A1, SLC37A2, NRROS, ZNF438, ATP6V1B2, S1PR1, ZNF185, UBE2B, RPP25L, TMEM192, IL6, CCDC112, APOL2, MEF2D, CRNKL1, PYCARD, IER5, CXCL2, RIPK2, SERP2, BTG2, SIRT4, SACK1G, PIK3C3, IP6K2,
VPS37B, CYP2S1, ATG13, RND3, FLVCR2, SERPINB9, FKBP1B, CHAC1, ECHDC1, BEX2, SLC7A11, SQSTM1, ZNF702P, ATP6V1E1, SERPINB1, CCDC71L, PRMT6, DMD, POMC, POLR3C, ZNF223, NPC1, MPHOSPH10, LARP4, SLC7A5,
PIDD1, IFI30, MMP3, TNFRSF10A, TNFRSF14, COPS2, BICD2, CLDN12, OSGIN1, SQOR, MIEF1, PPIF, ZMAT3, AMPD3, TXNRD2, OXCT2, SLC16A6, TXNL1, FTH1, GABARAPL1, TNFRSF10C, TRAF4, IL32, EVI2A, IL7R,
ZBTB43, CFAP68, SLC31A2, RAB29, CTSS, TMEM69, TNFSF15, PSG4, NR0B1, ZNF28, ESRRA, CXADR, MXD1, EXOSC5, LOC101927446, PLCXD1, RHPN2, C21orf91, KYNU, CSF2, HMCES, TNFAIP8L2-SCNM1, STC2, SLC25A20, UNC5B-AS1,
RNF122, FRAT2, VGLL4, ZNF550, EGLN1, MIR4664, BEX4, GET4, DDX24, CRIPT, ZNF468, TWNK, AIFM2, DBNDD1, RASSF1, BMP2, KCTD14, CIAPIN1, NOPCHAP1, SESN2, PSG7, GJD3, FAM149B1, LOC100128966, DLL4,
TRAF1, PSG8-AS1, MANCR, ROBO4, AJUBA, PLA2G4C, BDH2, UBE2Q1, WDR12, BLZF1, ARHGAP27, RMND5A, LGALS8, SGTB, TCEAL1, RPP25, PDCD1LG2, LINC01588, NBR1, LINC02535, FMOD, RPL13AP20, INA, CYP1B1, STYK1,
SYF2, GTF2B, UBE2L6, WHAMM, STRIP2, DDIT4L, GGT1, DBNDD2, RSBN1, ZNF528-AS1, PFKM, SMIM26, STC1, LNROP, DUSP4, SGK1, LAMTOR3, ULBP2, YPEL2, IFIT2, HSPA4, SCG5, C1QTNF6, OSBPL7, LINC03011,
CDC42EP2, TGIF2, NUDT16L2P, HSPBAP1, PLGRKT, MAP3K7CL, TNFRSF6B, TRIB1, COLEC10, KLHL24, TEN1, ISG20, UBTD1, RAB11FIP1, DEPP1, SBDS, ANXA3, LACC1, SLC16A4, GUCY1A1, TRAPPC2B, ABL2, CHKA, IP6K3, RWDD2B,
SNCG, ITPRID2, NOL3, MINCR, TEN1-CDK3, PLD6, GNPDA1, LAMB3, CCDC9B, PRDM1, TDG, CLN8, CDKN1A, PIP4K2C, QPCT, SUGCT, BEX1, LNCOG, MAFF, DHRS7, BAIAP2, CLCN7, LINC00189, MR1, GLRX,
KISS1, DPH1, FBXO32, SHROOM3, RNF44, CREBRF, AKAP8L, KIF17, PAG1, NFKBIZ, PRPF6, CDC42, NMRAL2P, TSC22D3, RAB3IL1, HBEGF, RCL1, EPB41L5, SIRT6, KIF6, LINS1, HEY1, TNIP1, AIP, TRIM21,
CXCL6, TBC1D23, MDM2, SRXN1, FERMT3, KRT34, ATF3, HSPB8, DAPK1, SLU7, LIMS3, ERN1, FBXO3, MRPL21, LOC105378663, CEBPB, CD163L1, PSMA3, PPP1R15A, GSTO1, P2RX5, ARVCF, ARL5B, SGF29, NLRP10,
ZNF814, ESM1, CHCHD10, MX1, NOAZFP, STEAP1, RRN3, WNT3, ZNF547, ABCF3, ECSCR, SLC3A2, LRRC57, NPB, LYPLA2, ATP6V1C1, PDCD4, TTC19, UNC119, THBD, SLC46A3, MRRF, MAFG, RNF19B, LUCAT1,
ADRB2, TM4SF1, CIRSR, CTC1, TRIM8, IL17B, NOLC1, TCF21, OCIAD2, SOD2, INMT-MINDY4, ZFP36, C1orf52, ALAS1, COQ10A, PSG2, ZNF408, GK, RNF144B, CLDN1, RAMAC, PICART1, POU2F2, ATOSA, SARS1,
ARHGDIB, PPID, PLK2, TGIF2-RAB5IF, CPEB1, ABRACL, HSD3B7, FN3K, CMBL, YAF2, ARNT2, LOC100130111, ING4, MT1F, WASL, B4GALNT2, RPF1, CXCL3, SPIRE1, EIF4A2, CDC34, PIM3, AVPI1, CACUL1, SIGLEC15,
CASP4

Down-regulated or lower (281):
ID1, YLPM1, MEG3, MGAT5B, RPL13P5, FLJ12825, GPR180, SUGT1P4-STRA6LP-CCDC180, NBEAL1, RNF112, NACAD, RN7SKP91, PBX1, XYLT1, FMNL2, TBC1D32, SNAI2, MSRB3, ARHGEF10L, PRSS35, TENT4A, GPR39, SLC4A8, SSC5D, CEP72,
RALGAPA2, ANO6, ITPKA, CDC73, NLGN2, TNS3, TRIP10, ARHGEF10, DAAM2, BHMT2, CCDC14, WARS2-AS1, TWIST2, MAN2B2, CTSF, UBE2D2, SMAD6, BICRA, SDC2, SLC6A9, CHCHD6, ARHGEF40, ASTN2, MIPOL1, PCNX2,
C6orf120, ITSN1, COL4A5, COL16A1, CCDC180, WDR24, TMEM219, CCDC61, C5, PIEZO1, GCA, CMTR1, KIF3C, PCGF3-AS1, AURKA, ASCL1, NAV2, TSHZ3, LAMA5, ARHGAP19-SLIT1, GUCY1B1, SOCS1, SNORD14E, FDXR, NR2F1,
PSD4, FANCG, SYT11, PKD1, FOXP2, TRPM4, PAPPA, MKX, CPXM2, MAN1A1, HS3ST5, SLCO4A1, CHTF18, MTFR1L, PLEKHG4, SPATA6, EBF1, REXO5, THBS1, JAKMIP2, MICAL1, MTCL1, ARHGEF26, MAGI3, RTEL1-TNFRSF6B,
CCN4, DMXL2, FBXL17, INTU, PLPP4, GPC2, MOXD1, XRRA1, EMILIN1, DAPK2, CLMP, HERC2, CCDC171, MVB12B, MAP3K12, KCTD6, SLIT3, FBXL9P, BACE1, FAM135A, PTPN14, PER3, PIEZO2, MATCAP1, PDGFRB,
DCLK1, SLC22A17, MRGPRF, TPM1, MAP3K3, VPS13A, ARFGEF1, ADAMTS2, TP53I11, MRPS6, SACK1D, SLC23A2, PHIP, CNTLN, USP24, SMYD5, PDIA4, BUD23, ARSI, FER, APOLD1, COL6A1, RRBP1, TMEM44, PKD1P6,
GOLIM4, NHSL2, GPHN, OLFML2B, UBASH3B, BRCA1, ARHGAP19, CDK5RAP2, ISM1, SEMA3D, SLC35A3, HSPA12A, LARP1B, LIG3, ITGA10, FBLN7, DST, PSD3, ENTREP3, KAT6B, HERC2P9, PABPC1L, TCF3, LRP1B, RASSF8,
CNDP2, PCCB, MRC2, TWSG1, MEIS2, GTF2IP4, TPST1, SSX2IP, FNDC3B, TRPC1, TNC, TRHDE, SERINC2, LOC100288637, COL6A2, PLPP5, LMLN, DIPK1A, PRKACB, SUGT1P4-STRA6LP, ARHGAP42, CRELD2, ARG2, AMOTL1, SNHG22,
GALNT2, MASP1, CABIN1, THBS3, GLI3, DPYSL3, PHTF1, GUCY1A2, CPLANE1, OSMR, DEPDC1B, RASA2, UBR5, UBE4B, EHD3, DENR, DAB1, KCNIP3, IGF1R, EP300, PHF2, PGAP2, FLNA, ZNF107, LOXL1,
LRRC45, RARRES2, TUBBP1, CUL9, SYT1, LRRC8D, SMAP2, HPSE2, AKT1, PLA2G12A, PID1, TBC1D4, LOXL3, ESYT1, CDCA7L, RTEL1, SLC5A3, DYM, RNASEH2B, FBN2, PRMT7, NFAT5, DSEL, CAND2, CENATAC,
TBC1D22A, EML1, IFT140, KIAA1614, FAT4, STS, EXOG, NALF1, PTPRK, RAB40C, QSER1, CBL, PCNT, SVEP1, SPOCD1, SLX4IP, NHSL1, KCNT2, NBPF1, ABCB8, JPH2, SGSM3, NPDC1, SLC41A2, KCNN2,
PIGK, ZNF575, TFAP2C, MDFIC, SEPTIN7P2, IGFBP2

Gene list: MEG3-ASO_G0214548_01-DEGs
